Set: CDK1.CDK2.CDK4.CDK5.CSNK1G3.RPS6KA1.SRC CPC005 A549 6H:BRD-K50836978-001-01-7:10
Species: Homo sapiens
Database: KEA3, L1000FWD kinase drug targets library
Content: genes that change under drugs that target the kinase (L1000)

Genes (465):
CXCL8, ASPN, KCTD5, MCM10, ITGAM, DIO1, ALDH1A2, CTSC, AGRN, BHLHE41, EIF2S3, RGS13, SATB2, SDAD1, IGLL3P, DEPDC1, GLUD2, GPM6B, RUFY3, CDK19, KIF20A, ESRRG, TNFAIP6, ITGA8, TFPI,
KIF11, HADHB, SNX11, HSPA1A, EGR2, TNNC1, ST6GAL1, PLOD2, TTK, RSL1D1, INSR, BZW2, PLCB4, MDK, HHEX, CHMP6, PALLD, ADGRL4, ADO, MAD2L1, KCTD12, ST3GAL5, TPP1, BRCA1, SST,
SNCA, CDC25C, CCNB2, SRGN, H2BC12, IRS2, SLC1A1, RMI1, SLC30A1, SDF4, NPY, XIST, KDELR3, TNFRSF10B, CALML4, NOL3, DBF4, BCL11A, APLP2, AUTS2, HLA-DQA1, ADAMDEC1, ADM, HLA-E, MICB,
PLAGL1, JUN, TNFSF10, WASHC4, RPL38, HMOX1, G3BP1, ALG6, PDZK1, RCN1, PSPH, PBK, JAG1, MXRA5, FZD6, TRIM38, H2AC6, H2AX, GRSF1, SOX9, ZMAT3, RPS27L, TPD52, PDZK1IP1, TCF4,
PRR4, PLA2G7, MAP7, SPRY2, HLA-C, SOD2, OSBPL8, BLM, RUNX1, MAP3K8, MKI67, ANO1, LIMD2, CDKN2AIP, ANGPT1, PTGER4, RNF128, ABCA8, DNAJB1, HK1, C2CD2, WT1, HSPA5, SERPINE2, HERPUD1,
ISYNA1, TTC3, KIF14, MIR22HG, FGF13, PIMREG, CXCL10, RPS6KA1, CXADR, C4BPA, PDIA3, KRT23, GLRX, RHOB, PNMA1, PRC1, CCNA2, DNALI1, FEZ1, PLCL1, ALCAM, KANK1, CDKN3, NEK2, TFF3,
MSLN, PTGS2, EIF5, MBNL2, SNCAIP, PDGFRA, GOLGA8B, VTCN1, FOLR1, RIN2, CASC3, CLEC2B, AK2, ENPP2, CENPE, PRKCI, PAIP1, PMAIP1, STS, H1-0, CANX, KIF18B, CELF2, ZNF451, RBP1,
SLC39A6, TIA1, DEFA4, H4C3, RNASE1, FLNA, CEP55, GOLGA8A, AMD1, TIMP3, HS3ST1, HMGCS1, FOXO1, LGALS3BP, KRT19, TEX10, JMJD1C, ENPP4, CNOT4, LST1, ZNF331, MYL6B, EIF1, MMP10, HSPA2,
IGHM, DKK1, DSP, SESN1, LTN1, AQP3, APOB, PSMD11, ASPM, COBLL1, IGF1, KRT14, UGCG, CKS2, H1-2, EDEM1, HGD, EI24, RANBP9, NT5E, ZFAND6, UBE2N, CAMK2B, HSPB7, BPTF,
HMGN5, NHERF1, PDGFC, JADE2, IDH1, PLPP1, ADGRG2, GTPBP8, SCG2, HBEGF, DCK, ISG15, H2BC5, CXCR4, YTHDF1, HLA-F, CXCL9, TBC1D16, RFC3, CRK, ADAMTS5, FADS2, MT1F, ZNF264, CAMK2N1,
LSS, FLNB, WARS1, PRKD3, POLR3K, HADHA, DET1, AREG, CEP57, GAS1, ITGB1BP1, SLC1A4, IDH2, KLF6, MAP4K4, CENPF, AK4, LIF, PTN, SERPINE1, S100A7, ACKR3, HNMT, ARPP19, CENPN,
RSRC1, ZNF292, SPC25, UBE3C, TMEM97, PSMB3, KHDRBS3, PTK2, ST13, SPARC, CEP68, KIF4A, NDC80, GAL, RIPK2, IGF1R, NOL8, CSF2RB, AURKB, NKTR, RPS11, AKR7A3, FGG, SRPX, YME1L1,
SFRP4, SH3BGRL, TMSB15A, RNF167, DEFB1, IGL, SLC39A14, MAOB, GTSE1, LRIG1, SCGB1D2, CA2, CD93, BAX, SSPN, MSH2, MRPS2, LGALS1, KLHL9, DNM1L, AMIGO2, TFF1, NCAPG, CFI, CCL20,
RGS2, TARBP1, H2BC8, TIAM1, GABRP, EED, PMP22, AMBP, HLA-G, DDX42, RAP1B, KIF23, CASP7, KLF10, TBX3, CXCL6, BTG3, TMPRSS3, TOX3, GPSM2, COL1A1, HOXC6, LGALS4, GAB2, GATA6,
SARAF, TUBB4B, MUC16, ALB, SASH1, SPINK2, CENPA, MEX3C, SRSF3, DDOST, AURKA, ANKRD10, CXCL5, RBM15, RNF13, KIF18A, CHI3L1, MAT2B, RGS1, IL1RAP, PMM2, CCNF, TM2D3, SCGB2A1, HMMR,
TCTA, CXCL1, POLE2, RAB11FIP1, PLK1, PDCD6, KIF15, LACTB2, H2BC12L, C3, SLC5A6, OIP5, ALDH5A1, ANK2, BST2, GEMIN2, CDH18, CHST2, ITPRID2, TENT5A, TAP1, CRABP2, ABCC4, PNMA2, BEX1,
CDC20, SLIT2, HMGB3, CD52, TTR, CPS1, PRNP, STX7, BUB1, GC, PLK4, PCP4, CPE, FBN1, TNC, SELENOT, SCGB2A2, HEXA, TRIM22, EMP1, PTP4A2, MT1E, TSEN2, CERS6, GSTA1,
NRCAM, NLK, SORL1, CDKN1A, LAMP1, SOX4, DLGAP5, CDCA4, TBC1D5, COL6A3, CRIP1, SPTSSA, TMEM45A, GSTM3, EFNB2, HLA-B, IFIT1, PRPF4, SPINK1, ARL4C, MTA1, SOX11, ESR1, FGA, SLC26A2,
MAPKAPK5, SRSF7, BMP2, CDCA8, RPL27A, OXSR1, CROCCP2, CDC25B, CLU, ECM1, FASTKD5, ABLIM1, APOA1, KIF2C, PRSS12
